# cisplatin DB00515 human GSE47856 sample 3153

Organism: Homo sapiens
Source: Enrichr library Drug Perturbations from GEO
Set type: genes differentially expressed after treatment with a drug or compound
Resource: http://www.ncbi.nlm.nih.gov/geo/

Up-regulated or higher (289):
A2ML1 AAK1 AARS1 ABCA1 ABCA12 ACER2 ACSL5 ADGRG1 ADM AHCYL2 AKAP6 AKR1C1 AKR1C6P AMOTL1 ANKRD22 ANOS1 APAF1 APOBEC3B APOL6 AQP3 AREG ARHGDIB ARHGEF2 ARRDC4 ASPA
ATL1 ATP2B4 BAMBI BCAT1 BCORP1 BDKRB1 BEST1 BLNK BMP4 BNIP3 C21orf91 CAPG CARD6 CCDC3 CCDC80 CCR7 CD3G CDH1 CDKN1A CEACAM1 CEACAM7 CEL CEMIP CHAC1 CHRNA7
CIDECP1 CLCA2 CLDN7 CLGN CLTRN COL12A1 COL17A1 COL4A5 COL5A2 CPA4 CPE CPEB2 CPEB4 CPS1 CRYAB CSF2RA CST4 CSTA CTNNA1 CXCL14 CYFIP2 CYP7A1 DAPP1 DCLK1 DDB2
DDIT3 DHRS9 DNAI3 DSG3 DST DUOX1 DUSP14 DYNC1H1 DYNC2H1 E2F7 EEF1A2 EEIG1 EGFR EGR1 ELAPOR1 EPPK1 EPS8 EREG ERRFI1 ESRP1 ETS2 F2R F3 FAM194C FAS
FAT1 FGF5 FHL2 FHOD3 FLNA FOS FRMD5 FST FYN GABRA4 GADD45A GASK1B GBA1LP GBP3 GDF15 GFPT1 GHR GPNMB GPR87 HBEGF HIVEP2 HOXB9 HSD17B3 HTR1D ICAM4
IFFO2 IGF2R IL1A IL1B IL1RAP IL20RB IL7R INPP5D IRS1 ISG15 JUN KIF13A KITLG KLF4 KRT23 KRT80 KRTAP19-1 LAMA3 LAMB4 LAMP3 LCE1B LCE1C LCE2C LCN2 LMBRD2
LOC100129434 LOC441233 LTB4R LURAP1L LYPD3 MAP1B MAP3K13 MAPK6 MDM2 MICALL1 MIR186 MIR224 MIR519A1 MME MMP14 MR1 MSMB MUC20 MXD1 MYLK MYO10 MYPN NCF2 NFIL3 NIBAN1
NMNAT2 NPAS2 NPL NPNT NRG1 NT5E NUPR1 OR14A16 OSBPL6 OVOL1 PARP6 PLAC8 PLEKHG1 PMEPA1 PPM1D PPP1R15A PRDM1 PROM2 PRSS23 PSG4 PSG5 PTGER4 PTGS2 PYGB RAET1L
RASSF5 RCBTB1 RDH12 RETSAT RFWD3 RHOD RHOU RNASE7 RND3 SAMD4A SARS1 SAT1 SCEL SCN2A SCN8A SEMA3C SEMA3D SERPINE2 SERPINF1 SERPINI1 SESN2 SFMBT2 SGF29 SIPA1L1 SLC31A2
SLC38A2 SLC38A4 SLC6A9 SLC7A8 SLFN12L SLFN5 SNHG12 SNHG32 SNORD116-22 SPATA18 SPATS2 SPINK5 SPINK6 SPINK7 SPRR1B SPRR3 SPTAN1 SRGAP1 SRPX2 STAT4 STC2 STEAP4 SULT1E1 SUSD6 SYNDIG1
TANC2 TCEA3 TGFB2 TGFBI TGM3 THBS1 TIGAR TIMP3 TMEM154 TMEM229B TMEM40 TMEM52B TNFRSF10B TP53I3 TP53INP1 TRERF1 TRIB3 TRPV6 TSC22D3 TTTY13 TUFT1 TXNIP UBA7 UBR4 UCA1
ULBP1 VEGFA VGLL1 VPS13C WARS1 WFDC5 WNT2 XBP1 ZBTB21 ZFAS1 ZNF737 ZNF750 ZNF841 ZNFX1

Down-regulated or lower (311):
ACOT13, ACTR5, ACTRT3, ADGRA3, AKT3, ALDH3A1, ALDH3A2, ALG14, ALX1, AMY1A, ANKRD36BP1, ANO5, APOO, ARHGAP28, ARRDC3, BCL9, BICC1, BTN3A2, C17orf75, C1QBP, CA12, CALB1, CAPN13, CCKAR, CCN2,
CCNE1, CCNJ, CDK5, CDKL2, CENPH, CEP15, CETN3, CLDN8, CLK2, COMMD8, COQ3, COX5B, COX7A2, CREB3L4, CTSC, CUTC, CWC15, CYP1B1, CYP26A1, CYP2B6, CYP2R1, DEPDC1B, DEPDC4, DET1, DHFR2,
DHPS, DHRS2, DLEU2, DPH6, DPP4, DUSP19, DYNC1LI1, E2F5, EBAG9, ECI2, EEIG2, ENPP2, EPB41L3, ERMARD, ETFDH, FAM114A2, FAM13C, FAM151B, FBXL4, FECH, FLJ45950, FUNDC2, GAGE2E, GALM, GATB,
GCA, GCFC2, GCNT2, GLB1L2, GLIPR1L2, GNG11, GPX2, GPX3, GRAMD1C, GSTM3, GSTM4, GTSF1, H1-1, H1-2, H1-5, H2AC12, H2AC13, H2AC14, H2AC15, H2AC17, H2AC25, H2AC4, H2BC10, H2BC13, H2BC14,
H2BC6, H2BC8, H2BC9, H2BP1, H3C1, H3C10, H3C12, H3C2, H4C14, H4C15, H4C2, H4C4, HLA-DMB, HMGN3, HOXA11, HOXA9, HSD17B11, HTR2B, ID2, IFT70B, IFT74, IL1R1, INA, JAM3, KATNBL1P6,
KCNJ3, KCTD14, KGD4, KLRA1P, KRT1, LDAH, LGR5, LIN28B, LIN9, LINC00917, LINC01560, LMO3, LOC100288884, LOC400590, LOC728819, LRCH2, LRRC69, LRRN1, LYRM9, LYZL1, MAGED1, MAP9, MBLAC2, MBOAT1, MED11,
MEIOB, MFAP4, MICB, MIPEP, MIR19B1, MISO1, MLF1, MMAA, MRM3, MRPL24, MT1X, MTFR1L, MTIF3, MYEF2, NAALAD2, NAP1L2, NAP1L3, NDRG3, NDUFAB1, NDUFAF4, NDUFV2, NME7, NOL7, NRARP, NREP,
NRG4, NTS, NUDCD2, NUDT7, OCM2, OIP5, OLFML1, OMA1, OSGEPL1, OTOP3, PACRGL, PAK1IP1, PCDHB13, PCDHB5, PCDHB6, PCDHB8, PDE3B, PDHB, PDK4, PDZK1, PEG10, PEX2, PFDN4, PI3, PIGF,
PIR, POLG2, POLR2I, POLR3GL, POP4, POP5, PPARGC1A, PPP3CB, PRAME, PRKAA2, PTH2R, PTPRR, PXDN, RANBP17, RBBP9, RBIS, RGS5, RNU4ATAC, RPP40, RPS6KA6, RSAD1, RTN4IP1, RUMY1, RUMY4, SCARNA22,
SELENOP, SEMG1, SERPINB1, SERPINB3, SGCE, SH3BGRL, SHLD2, SHOC1, SIAE, SKIC8, SLAIN1, SLC13A4, SLC15A4, SLC16A9, SLC1A1, SLC46A3, SLC66A3, SLC6A12, SNORA28, SNORD116-13, SNORD117, SNORD21, SNORD38B, SNORD44, SNORD59A,
SNORD59B, SNORD62A, SOX2, SPANXN1, SPARC, SPX, SRI, SULT1C2, SULT1C4, TARS3, TBCCD1, TBCE, TDRD3, THNSL1, TMEFF1, TMEM126A, TMEM147, TMEM47, TMSB15A, TMTC1, TRAM1L1, TRMT10A, TRMT1L, TRNT1, TSPAN7,
TSPYL5, TTC27, TUBB2B, UCHL1, UPK1B, UPRT, UQCRB, URI1, USP44, VIM, VSNL1, WARS2, WDR17, WNT10A, ZBED8, ZBTB44, ZC4H2, ZDHHC17, ZDHHC2, ZFAND4, ZFHX4, ZFP42, ZIK1, ZNF204P, ZNF230,
ZNF235, ZNF25, ZNF33A, ZNF418, ZNF511, ZNF608, ZNF667-AS1, ZNF682, ZNF711, ZNF83, ZSCAN5A

Study: GSE47856
